Organism: Homo sapiens
Source: Harmonizome dataset Tahoe Therapeutics Tahoe 100M Perturbation Atlas
Set type: drug perturbation
Association: gene-drug perturbation associations by differential expression of gene following drug perturbation
Measurement: gene expression by RNA-seq

Increased expression (100):
ITGA2 AKAP12 IGFBP1 PLCB1 DCBLD2 ENO1 APOB EHBP1 SERPINA1 TIMP1 HSP90AB1 KLF6 BCL2L1 EIF4G3 PTCHD4 LRMDA FOXP1 KYNU CTNNA1 ATXN1 ATP1B1 ARL6IP1 RACK1 RPS12 GRB10
MKLN1 LPP PTPRF ITGB1 DSPP TRIO PEG3 TPT1 GPC3 FAM107B PABPC1 RPL12 NRIP1 RPS3 STAT1 DST CCL20 HPCAL1 DOCK4 ACTG1 PDLIM5 UBR4 NAP1L1 SPATS2L SVIL
H1-0 TGFBR2 SIPA1L1 ZEB1 TRIM26 SRGAP1 NPM1 FRMD5 RSU1 FBF1 SAMD4A RASGRF2 ANKRD1 RTN4 RPLP0 PITPNC1 YWHAB ABTB2 ZBTB20 CAPZB EIF3A VCL HNRNPU RPL18 ABTB3
TBC1D8 DUSP6 RRBP1 ZBTB38 SOX4 HSP90AA1 GLIPR1 OSBPL8 ACSL5 LMCD1 RSL1D1 DDX5 CNKSR3 SLC20A1 RAI14 PRAG1 MACF1 ERC2 RPL26 ASAP1 DLC1 DSG2 MAP1B LIMS1 HSD17B12

Decreased expression (100):
- IGF2 (insulin like growth factor 2)
- APOA2 (apolipoprotein A2)
- SERPINA3 (serpin family A member 3)
- SERPINE1 (serpin family E member 1)
- NDRG1 (N-myc downstream regulated 1)
- C3 (complement C3)
- RPL35A (ribosomal protein L35a)
- AHSG (alpha 2-HS glycoprotein)
- ERO1A (endoplasmic reticulum oxidoreductase 1 alpha)
- MT2A (metallothionein 2A)
- HMGA1 (high mobility group AT-hook 1)
- PLOD2 (procollagen-lysine,2-oxoglutarate 5-dioxygenase 2)
- VEGFA (vascular endothelial growth factor A)
- INSIG2 (insulin induced gene 2)
- CAMK2N1 (calcium/calmodulin dependent protein kinase II inhibitor 1)
- PTTG1IP (PTTG1 interacting protein)
- DTNA (dystrobrevin alpha)
- TNS1 (tensin 1)
- PLIN2 (perilipin 2)
- DNAJB1 (DnaJ heat shock protein family (Hsp40) member B1)
- ZHX2 (zinc fingers and homeoboxes 2)
- AGAP1 (ArfGAP with GTPase domain, ankyrin repeat and PH domain 1)
- FHIP1A (FHF complex subunit HOOK interacting protein 1A)
- RBPJ (recombination signal binding protein for immunoglobulin kappa J region)
- POLR2A (RNA polymerase II subunit A)
- RPS13 (ribosomal protein S13)
- ID2 (inhibitor of DNA binding 2)
- KDM4B (lysine demethylase 4B)
- EIF1 (eukaryotic translation initiation factor 1)
- PLEKHA1 (pleckstrin homology domain containing A1)
- EPS8 (EGFR pathway substrate 8, signaling adaptor)
- PCGF5 (polycomb group ring finger 5)
- RPL31 (ribosomal protein L31)
- RPL7A (ribosomal protein L7a)
- MT1G (metallothionein 1G)
- IGFBP3 (insulin like growth factor binding protein 3)
- CALR (calreticulin)
- DENND4A (DENN domain containing 4A)
- IFITM1 (interferon induced transmembrane protein 1)
- NEDD9 (neural precursor cell expressed, developmentally down-regulated 9)
- DNAJC12 (DnaJ heat shock protein family (Hsp40) member C12)
- PPP1R13B (protein phosphatase 1 regulatory subunit 13B)
- FBXO42 (F-box protein 42)
- PDXDC1 (pyridoxal dependent decarboxylase domain containing 1)
- DDIT4 (DNA damage inducible transcript 4)
- MAP2K1 (mitogen-activated protein kinase kinase 1)
- THRB (thyroid hormone receptor beta)
- CHST15 (carbohydrate sulfotransferase 15)
- IL32 (interleukin 32)
- STC2 (stanniocalcin 2)
- RPS24 (ribosomal protein S24)
- AUH (AU RNA binding methylglutaconyl-CoA hydratase)
- KIF1B (kinesin family member 1B)
- PIK3C2A (phosphatidylinositol-4-phosphate 3-kinase catalytic subunit type 2 alpha)
- EML4 (EMAP like 4)
- RPL34 (ribosomal protein L34)
- SLC38A2 (solute carrier family 38 member 2)
- RBCK1 (RANBP2-type and C3HC4-type zinc finger containing 1)
- TBL1XR1 (TBL1X/Y related 1)
- AKAP9 (A-kinase anchoring protein 9)
- ABL2 (ABL proto-oncogene 2, non-receptor tyrosine kinase)
- VIM (vimentin)
- HIVEP2 (HIVEP zinc finger 2)
- PPP2R5E (protein phosphatase 2 regulatory subunit B'epsilon)
- GSE1 (Gse1 coiled-coil protein)
- HSP90B1 (heat shock protein 90 beta family member 1)
- KDM2A (lysine demethylase 2A)
- GNAS (GNAS complex locus)
- MT1E (metallothionein 1E)
- LGALS3BP (galectin 3 binding protein)
- BNIP3L (BCL2 interacting protein 3 like)
- SREBF2 (sterol regulatory element binding transcription factor 2)
- PTPRN2 (protein tyrosine phosphatase receptor type N2)
- ABHD3 (abhydrolase domain containing 3, phospholipase)
- PTMA (prothymosin alpha)
- DHRSX (dehydrogenase/reductase X-linked)
- FGD4 (FYVE, RhoGEF and PH domain containing 4)
- FBXO11 (F-box protein 11)
- CHKA (choline kinase alpha)
- INTS6 (integrator complex subunit 6)
- PKM (pyruvate kinase M1/2)
- FTH1 (ferritin heavy chain 1)
- KIZ (kizuna centrosomal protein)
- SCARB1 (scavenger receptor class B member 1)
- LYZ (lysozyme)
- FOXN3 (forkhead box N3)
- EFNA1 (ephrin A1)
- CYB5R3 (cytochrome b5 reductase 3)
- PDE8A (phosphodiesterase 8A)
- RPL38 (ribosomal protein L38)
- SUCO (SUN domain containing ossification factor)
- RAB6A (RAB6A, member RAS oncogene family)
- GDI2 (GDP dissociation inhibitor 2)
- FBXL20 (F-box and leucine rich repeat protein 20)
- RPL23 (ribosomal protein L23)
- NUP58 (nucleoporin 58)
- SEMA4A (semaphorin 4A)
- MLLT10 (MLLT10 histone lysine methyltransferase DOT1L cofactor)
- NGLY1 (N-glycanase 1)
- ANKRD10 (ankyrin repeat domain 10)

Set: Belzutifan_HepG2/C3A
Belzutifan perturbation in HepG2/C3A cell line (Tahoe Therapeutics)
